# Thymol_NCI-H661

Organism: Homo sapiens
Source: Harmonizome dataset Tahoe Therapeutics Tahoe 100M Perturbation Atlas
Set type: drug perturbation
Association: gene-drug perturbation associations by differential expression of gene following drug perturbation
Measurement: gene expression by RNA-seq

Thymol perturbation in NCI-H661 cell line (Tahoe Therapeutics)

Increased expression (100):
- IMMP2L (inner mitochondrial membrane peptidase subunit 2)
- ROBO1 (roundabout guidance receptor 1)
- FNDC3B (fibronectin type III domain containing 3B)
- TENM3 (teneurin transmembrane protein 3)
- COL11A1 (collagen type XI alpha 1 chain)
- TRIO (trio Rho guanine nucleotide exchange factor)
- ITGAV (integrin subunit alpha V)
- MED13L (mediator complex subunit 13L)
- PLPP1 (phospholipid phosphatase 1)
- ANK2 (ankyrin 2)
- SRPK2 (SRSF protein kinase 2)
- ZNF292 (zinc finger protein 292)
- KMT2C (lysine methyltransferase 2C)
- PCLO (piccolo presynaptic cytomatrix protein)
- JMJD1C (jumonji domain containing 1C)
- PRKD1 (protein kinase D1)
- ZFAND3 (zinc finger AN1-type containing 3)
- WSB1 (WD repeat and SOCS box containing 1)
- TOP2A (DNA topoisomerase II alpha)
- TSC22D2 (TSC22 domain family member 2)
- ERBB4 (erb-b2 receptor tyrosine kinase 4)
- HDAC9 (histone deacetylase 9)
- GPBP1 (GC-rich promoter binding protein 1)
- ZEB2 (zinc finger E-box binding homeobox 2)
- CENPF (centromere protein F)
- GPHN (gephyrin)
- IGF2BP2 (insulin like growth factor 2 mRNA binding protein 2)
- PHIP (PHIP subunit of CUL4-Ring ligase complex)
- MLLT10 (MLLT10 histone lysine methyltransferase DOT1L cofactor)
- PEG10 (paternally expressed 10)
- NUCKS1 (nuclear casein kinase and cyclin dependent kinase substrate 1)
- NFAT5 (nuclear factor of activated T cells 5)
- ZMYM2 (zinc finger MYM-type containing 2)
- PARD3 (par-3 family cell polarity regulator)
- N4BP2L2 (NEDD4 binding protein 2 like 2)
- GALNTL6 (polypeptide N-acetylgalactosaminyltransferase like 6)
- TMEM165 (transmembrane protein 165)
- DYRK1A (dual specificity tyrosine phosphorylation regulated kinase 1A)
- PUM1 (pumilio RNA binding family member 1)
- KIF13A (kinesin family member 13A)
- KCTD16 (potassium channel tetramerization domain containing 16)
- PDGFC (platelet derived growth factor C)
- ARID2 (AT-rich interaction domain 2)
- BACH2 (BACH transcriptional regulator 2)
- AKAP9 (A-kinase anchoring protein 9)
- SMG1 (SMG1 nonsense mediated mRNA decay associated PI3K related kinase)
- OGA (O-GlcNAcase)
- ENAH (ENAH actin regulator)
- PDIA6 (protein disulfide isomerase family A member 6)
- ZFR (zinc finger RNA binding protein)
- TJP1 (tight junction protein 1)
- ANXA5 (annexin A5)
- BMPR2 (bone morphogenetic protein receptor type 2)
- RAI1 (retinoic acid induced 1)
- LUC7L2 (LUC7 like 2, pre-mRNA splicing factor)
- MATR3 (matrin 3)
- ANKRD33B (ankyrin repeat domain 33B)
- CHD1 (chromodomain helicase DNA binding protein 1)
- ADAM9 (ADAM metallopeptidase domain 9)
- EXT1 (exostosin glycosyltransferase 1)
- PICALM (phosphatidylinositol binding clathrin assembly protein)
- KMT2E (lysine methyltransferase 2E (inactive))
- ANKRD12 (ankyrin repeat domain 12)
- ARID1B (AT-rich interaction domain 1B)
- NIPBL (NIPBL cohesin loading factor)
- SMC4 (structural maintenance of chromosomes 4)
- BRAF (B-Raf proto-oncogene, serine/threonine kinase)
- SETD5 (SET domain containing 5)
- TPX2 (TPX2 microtubule nucleation factor)
- VMP1 (vacuole membrane protein 1)
- RNF145 (ring finger protein 145)
- AVL9 (AVL9 cell migration associated)
- TLK2 (tousled like kinase 2)
- UVRAG (UV radiation resistance associated)
- LRRFIP2 (LRR binding FLII interacting protein 2)
- MAML2 (mastermind like transcriptional coactivator 2)
- ZNF638 (zinc finger protein 638)
- NRG1 (neuregulin 1)
- CCNY (cyclin Y)
- RBPJ (recombination signal binding protein for immunoglobulin kappa J region)
- B4GALT5 (beta-1,4-galactosyltransferase 5)
- SEC62 (SEC62 preprotein translocation factor)
- RABGAP1L (RAB GTPase activating protein 1 like)
- RALGAPA1 (Ral GTPase activating protein catalytic subunit alpha 1)
- TAOK1 (TAO kinase 1)
- CAPZA1 (capping actin protein of muscle Z-line subunit alpha 1)
- GOLPH3 (golgi phosphoprotein 3)
- GPC4 (glypican 4)
- TLK1 (tousled like kinase 1)
- RCOR1 (REST corepressor 1)
- HIBCH (3-hydroxyisobutyryl-CoA hydrolase)
- XPO1 (exportin 1)
- MAP3K2 (mitogen-activated protein kinase kinase kinase 2)
- MKLN1 (muskelin 1)
- SNX6 (sorting nexin 6)
- ARL15 (ARF like GTPase 15)
- SMYD3 (SET and MYND domain containing 3)
- SCAF11 (SR-related CTD associated factor 11)
- KDM6A (lysine demethylase 6A)
- CDC14A (cell division cycle 14A)

Decreased expression (100):
TMSB10 HSPA5 HSP90AB1 AHNAK THBS1 PTMA EMP1 NPM1 VIM NTM HSPD1 CTNNA3 RPS27A TMSB4X GAPDH UBC NPAS3 VGLL3 ROBO2 HNRNPU HNRNPA2B1 CALR HSP90B1 HNRNPA1 COL3A1
RPLP1 POTEF S100A10 TUBA1B SOX5 ACTG1 YBX1 RACK1 H1-0 CALCR RPS21 RPS19 HMCN1 RPL23 BMPR1A SORBS2 RPS4X VPS72 MARS1 DNAJC5 PABPC1 RBM39 BAZ1A MYL6 DMD
HUWE1 LOC112694756 CCT6A CCT5 RPL12 CUL4B PDIA4 EEF1D TSPAN12 RPS10 CADM2 MED12L YAP1 RPL19 LDHA ERO1A RPS14 RABGEF1 FN1 RTN3 BCAT1 RPL4 PPP1CC CALM2 S100A6
COTL1 SET COL5A2 LMNA CSDE1 ATP5F1A RPS15 RCC1 SSR3 MMP1 PHLPP1 EEF1G ANXA2 ZFP30 PCDH17 DNAJA1 MAP4K3 KCMF1 PCBP2 RPS3 CAVIN1 CCDC47 SRRM2 ATP5F1B PAICS
